Organism: Homo sapiens
Source: Harmonizome dataset LINCS L1000 CMAP Signatures of Differentially Expressed Genes for Small Molecules
Set type: small molecule perturbation
Association: gene-small molecule associations by differential expression of gene following small molecule perturbation
Measurement: gene expression by L1000 assay

Increased expression (78):
1060P11.3, ALDOC, AMIGO2, ANXA3, APOD, CD52, CD55, CD9, CDKN1A, CEACAM6, CLIC3, CTSH, CYP51A1, DDIT4, DHCR7, DNTT, DRAM1, EZR, FADS1, FADS2, GAS1, GDF15, GNPDA1, GPNMB, GULP1,
HLA-B, HLA-DPA1, HLA-DRA, HMGCR, HMGCS1, HMOX1, IDI1, IDS, INHBA, INSIG1, LDLR, LPIN1, MAN1A1, MATN2, ME1, MSMO1, MTUS1, MVP, MXRA7, NEAT1, NEU1, NPC2, NUPR1, PACSIN3, PFKP,
PHYH, POU2AF1, PROM1, PRSS23, PTGDS, RAB29, RAP1GAP, RRAGD, SC5D, SCD, SCGB2A1, SERINC5, SFTPA2, SFTPB, SFTPC, SLC1A1, SLC2A3, SLC2A6, SQLE, STK26, TPD52L1, TPM2, TRIM2, TXNIP, VAT1,
VDAC1, VEGFA, ZBTB18

Decreased expression (37):
ABCC5, AGR2, AKR1B10, AKR7A2, AKR7A3, CA12, CA2, CHEK2, COL1A2, COL3A1, COL4A6, COTL1, CTSC, CXCL1, CXCL14, CXCL6, DNAJC12, FCGBP, H2BC4, HLA-DQA1, HLA-DQB1, IDO1, KLF4, MT1E, MYCBP,
NR4A2, NTS, ODC1, PIH1D1, PLAT, PTGS1, PTGS2, RARRES1, SERPINB2, TENT5A, UGDH, XIST

Set: BRD-K48488978_YM-201636_HT29_24_h_1.11_um
